Organism: Homo sapiens
Source: Enrichr library LINCS L1000 Chem Pert
Set type: genes differentially expressed after treatment with a drug or compound
Resource: https://clue.io/

Up-regulated or higher (16):
- ACOX3 (acyl-CoA oxidase 3, pristanoyl)
- ADH5 (alcohol dehydrogenase 5 (class III), chi polypeptide)
- ATP2B3 (ATPase plasma membrane Ca2+ transporting 3)
- BCL10 (BCL10 immune signaling adaptor)
- BTF3P11 (basic transcription factor 3 pseudogene 11)
- CASP10 (caspase 10)
- CDC14A (cell division cycle 14A)
- DTNA (dystrobrevin alpha)
- DYRK1B (dual specificity tyrosine phosphorylation regulated kinase 1B)
- FERMT2 (FERM domain containing kindlin 2)
- G6PC2 (glucose-6-phosphatase catalytic subunit 2)
- HAVCR1 (hepatitis A virus cellular receptor 1)
- ITGA2 (integrin subunit alpha 2)
- NEU2 (neuraminidase 2)
- PGM5 (phosphoglucomutase 5)
- TG (thyroglobulin)

Down-regulated or lower (18):
- CLUL1 (clusterin like 1)
- FGFR2 (fibroblast growth factor receptor 2)
- NIPSNAP1 (nipsnap homolog 1)
- CACNA1I (calcium voltage-gated channel subunit alpha1 I)
- TOR1A (torsin family 1 member A)
- SATB1 (SATB homeobox 1)
- KYAT3 (kynurenine aminotransferase 3)
- HDAC6 (histone deacetylase 6)
- IKBKB (inhibitor of nuclear factor kappa B kinase subunit beta)
- C2CD2 (C2 calcium dependent domain containing 2)
- CEP85 (centrosomal protein 85)
- RFC2 (replication factor C subunit 2)
- SMC4 (structural maintenance of chromosomes 4)
- CCL5 (C-C motif chemokine ligand 5)
- LINC00652 (long independently transcribed non-coding RNA 652)
- BECN1 (beclin 1)
- GRK3 (G protein-coupled receptor kinase 3)
- ALX3 (ALX homeobox 3)

Gene set: CPC004 PC3 24H-ezetimibe-10.0
